Organism: Homo sapiens
Source: Enrichr library LINCS L1000 Chem Pert
Set type: genes differentially expressed after treatment with a drug or compound
Resource: https://clue.io/

Up-regulated or higher (32):
- ATP2B3 (ATPase plasma membrane Ca2+ transporting 3)
- BHLHE40 (basic helix-loop-helix family member e40)
- BHMT2 (betaine--homocysteine S-methyltransferase 2)
- BIRC2 (baculoviral IAP repeat containing 2)
- CA4 (carbonic anhydrase 4)
- CAPN10 (calpain 10)
- COLGALT2 (collagen beta(1-O)galactosyltransferase 2)
- DCSTAMP (dendrocyte expressed seven transmembrane protein)
- DENR (density regulated re-initiation and release factor)
- DIAPH1 (diaphanous related formin 1)
- DLGAP4 (DLG associated protein 4)
- DUSP7 (dual specificity phosphatase 7)
- ECPAS (Ecm29 proteasome adaptor and scaffold)
- FAM182B (family with sequence similarity 182 member B)
- FERMT2 (FERM domain containing kindlin 2)
- FUBP1 (far upstream element binding protein 1)
- GET3 (guided entry of tail-anchored proteins factor 3, ATPase)
- GPR65 (G protein-coupled receptor 65)
- JPT2 (Jupiter microtubule associated homolog 2)
- KCND3 (potassium voltage-gated channel subfamily D member 3)
- KIAA0319L (KIAA0319 like)
- LHX2 (LIM homeobox 2)
- LONRF3 (LON peptidase N-terminal domain and ring finger 3)
- MAP2K3 (mitogen-activated protein kinase kinase 3)
- MLLT10 (MLLT10 histone lysine methyltransferase DOT1L cofactor)
- NTRK2 (neurotrophic receptor tyrosine kinase 2)
- PIK3R3 (phosphoinositide-3-kinase regulatory subunit 3)
- PLEKHH3 (pleckstrin homology, MyTH4 and FERM domain containing H3)
- PPP1R14B (protein phosphatase 1 regulatory inhibitor subunit 14B)
- REEP4 (receptor accessory protein 4)
- SLC25A46 (solute carrier family 25 member 46)
- TBKBP1 (TBK1 binding protein 1)

Down-regulated or lower (33):
- TMEM258 (transmembrane protein 258)
- XBP1 (X-box binding protein 1)
- CFLAR (CASP8 and FADD like apoptosis regulator)
- SESN1 (sestrin 1)
- IGHM (immunoglobulin heavy constant mu)
- MCTP1 (multiple C2 and transmembrane domain containing 1)
- ENSA (endosulfine alpha)
- CENPC (centromere protein C)
- APOOL (apolipoprotein O like)
- ADH5 (alcohol dehydrogenase 5 (class III), chi polypeptide)
- PHGDH (phosphoglycerate dehydrogenase)
- ESR1 (estrogen receptor 1)
- ZNF586 (zinc finger protein 586)
- ZNF83 (zinc finger protein 83)
- EED (embryonic ectoderm development)
- DNPH1 (2'-deoxynucleoside 5'-phosphate N-hydrolase 1)
- HSPH1 (heat shock protein family H (Hsp110) member 1)
- BBLN (bublin coiled coil protein)
- DOCK6 (dedicator of cytokinesis 6)
- NREP (neuronal regeneration related protein)
- JMJD7 (jumonji domain containing 7)
- ABHD2 (abhydrolase domain containing 2, acylglycerol lipase)
- HADH (hydroxyacyl-CoA dehydrogenase)
- ZNF821 (zinc finger protein 821)
- CD164 (CD164 molecule)
- CASP1 (caspase 1)
- HADHA (hydroxyacyl-CoA dehydrogenase trifunctional multienzyme complex subunit alpha)
- NPAS2 (neuronal PAS domain protein 2)
- FKBP14 (FKBP prolyl isomerase 14)
- CTRB2 (chymotrypsinogen B2)
- DMWD (DM1 locus, WD repeat containing)
- MELK (maternal embryonic leucine zipper kinase)
- BSPRY (B-box and SPRY domain containing)

Gene list: CPC014 A549 6H-BRD-U33728988-10.0
